# BRD-K31460017

Organism: Homo sapiens
Source: Harmonizome dataset LINCS L1000 CMAP Chemical Perturbation Consensus Signatures
Set type: small molecule perturbation
Association: gene-small molecule associations by differential expression of gene following small molecule perturbation
Measurement: gene expression by L1000 assay

Increased expression (213):
SCN2A, DHPS, SLC12A6, LIN7A, COMP, SMARCA4, CROT, ZBED1, POMZP3, DSG2, DNAJB12, STEAP1, SIM2, CADM1, INPP4B, LOX, ZDHHC4, TREM1, GSTM1, MIR124-1HG, NCF2, KHNYN, MICAL2, RFPL2, SKI,
PRM1, AEBP1, NAA50, HPS4, TNP1, CCN5, CEP57, ZC2HC1C, TANC2, NUP155, PDS5B, CACNB4, FOSL2, HPD, COCH, PIK3R1, NEDD4L, NEIL1, SYTL2, DDRGK1, SLC37A1, PAK6, SMG7, ATXN10, TMEM177,
JMJD4, FAM3C, GSTM2, ADARB1, MEGF6, CUX2, AOX1, DGKB, RABGAP1L, TCEAL4, S100A5, APOM, VTCN1, DCX, EHF, DZANK1, S100A2, FOXC1, TSPYL5, MAP2K4, CCNB1IP1, LRRC15, SLC2A8, VAX2, AHSP,
HERC5, CNNM3, ENTPD6, NOX4, MCAT, PPP1R26, MRPL28, ZFP64, ERMP1, ZNF358, CACNA1A, HBD, ENTPD3, PYGB, COL11A1, CLDN8, FTCD, HOXC8, LOXL1, PRRX1, DNMT3L, PPP1R2C, ATP7A, ZNF629, GPR75,
DOP1A, EXOSC4, OPLAH, CAMSAP1, ZNF208, CAAP1, LZTS3, KRI1, EIF3G, MMP13, MYT1L, SPOCK1, KANK1, ZNF37BP, CHD3, SCUBE2, RWDD2B, AMBN, SLC12A5, LINC01565, TSGA10, PERP, THBS1, PNPLA4, CFAP69,
FAT2, P2RX2, KYNU, NIPSNAP1, MALT1, SLC37A4, CLEC5A, DCAF4, TM9SF2, CLIC3, HEATR6, GYG1, MIOS, ANKEF1, BGN, EREG, ECSIT, ITGBL1, FBXL18, PRKG2, ESRP2, SORBS1, MOK, DLGAP5, HBS1L,
CDC42EP3, PLAAT2, PCIF1, ZNF117, ODF1, NTRK3, BASP1, PLPPR1, RBM15B, CDR1, GALNT3, ADGRE1, ATP2B2, RAB15, FHOD3, MAPKAPK3, PRELP, PTGES, ENTR1, KRT15, PPP1R1A, PITPNB, PARP3, ANKRD36, OXCT1,
EPB42, AP1M2, SLC11A1, POLR3C, CLN3, NUAK1, ATF7IP, RCL1, CEMIP, SLC7A11, NSMAF, ABCA4, ACSBG2, HMBS, ZNF606, ZNF177, ALDH1L1, IRS1, SLC7A1, PRAMEF11, ADAM29, PANK2, KCNMA1, C11orf71, FNDC8,
PMS2P5, PDXK, NF2, NSD1, COL10A1, LINC01963, MED7, GAPVD1, KIF5C, PAGE4, BECN1, AQP9, NEK4

Decreased expression (231):
MMP26, SFSWAP, EZH2, ECI2, TNPO3, RET, VPS8, POLR2C, MED1, TBC1D19, DNAJC7, DYNC1LI2, PSMD9, MYLIP, ITM2C, GPR20, CREG1, CD34, HDAC1, DDAH2, SEC24C, NASP, INHBC, MYL6, PLEKHA1,
LAX1, SLC18A2, PDE1C, KIF5B, MCM2, ABI3BP, EDN3, RBMS1, GNS, HAND2-AS1, EIF2B5, NES, ATP5F1B, GLYR1, PDIA4, FOXL2, HNRNPA1, CYLC1, P2RY14, ERP29, LSG1, HNRNPA0, STK17A, PLSCR4, MEP1B,
CEACAM21, GAGE1, F2RL2, NOLC1, CTR9, NCAPG2, PSMD3, EDEM2, PRSS12, EIF2B1, RSRP1, PLPBP, ACLY, SDF2, HDHD5, ANKRD55, OSBPL1A, LYVE1, ERCC5, CFDP1, SUMO1, TSPAN7, KIF20A, GDF10, ALDH1A2,
ZW10, PRORP, MYCBP, STAB1, STX2, CPM, PRKCQ, TP53BP2, VPS33A, NTS, DNAJC9, BEX1, MAN2A1, SDC3, ANAPC5, ANXA6, GNG12, MAST2, TRPC4AP, PRKACB, NR1H3, PPP2R5A, GDPD2, RAB4B, SDF4,
FASTK, ZCCHC8, PLA2G4C, CCL2, FAM131A, RAB5C, SDHAP1, NIPSNAP3B, TMBIM6, TBCB, MCAM, POP5, DDX23, RAB35, TMEM41B, HMGA2, TMEM39B, SEC14L5, TUBA1B, PTCH1, RIOK2, NFS1, ACVR1B, TFG, FAM32A,
CNR2, KANSL2, ZNF695, IFT20, KIN, LSM1, DUSP6, LILRB5, DCSTAMP, RPAP3, KRTAP4-7, AHCYL2, SSB, ZFP36L2, MSL3, PRKAB1, RSRC2, MAPK14, SDHA, OGFOD1, FNDC3B, TSPAN3, NUCLEOLIN, STX18, OR2C1,
SLC35B1, SCGB2A1, EDRF1, CCKAR, BMS1, FUS, RND3, AIFM1, GNRHR, FRYL, VAMP1, TNS2, LITAF, UBXN7, SLIT2, CNOT2, PARL, GDNF, CCDC28B, CHODL, GYPC, DHTKD1, SRP14, S100B, MSX1,
RPL11, HBEGF, ANKRD49, PCDHGB6, TBXT, CNNM2, ITFG1, GATC, HEY2, PFN1, BRD2, HHEX, SEPTIN9, DLG1, CCDC15, PCBD1, MGST3, AMH, CFAP70, PITPNM1, DDOST, HAUS5, ERP44, CHRNA1, CHRNB4,
RABGGTB, DOCK1, TOB1, SCGB1D1, LTBP4, ABCG2, CHP2, SIGLEC6, RPS6KA1, GJA4, SEPTIN2, ADGRA2, NPVF, GPA33, DAD1, ADCYAP1R1, OPN1SW, DMWD, ZNF573, CORO1B, CHMP2A, GCK, SEMA4D, ADD3, APLP1,
CMA1, PHACTR2, DYRK2, ARMCX3, MFAP4, GALNT12
